Organism: Homo sapiens
Source: Enrichr library LINCS L1000 Chem Pert
Set type: genes differentially expressed after treatment with a drug or compound
Resource: https://clue.io/

Up-regulated or higher (90):
- LASP1 (LIM and SH3 protein 1)
- ZNF79 (zinc finger protein 79)
- KAZALD1 (Kazal type serine peptidase inhibitor domain 1)
- ADSL (adenylosuccinate lyase)
- ATXN10 (ataxin 10)
- NUSAP1 (nucleolar and spindle associated protein 1)
- EI24 (EI24 autophagy associated transmembrane protein)
- SYTL2 (synaptotagmin like 2)
- BCL6 (BCL6 transcription repressor)
- NR3C1 (nuclear receptor subfamily 3 group C member 1)
- DRD1 (dopamine receptor D1)
- ZSWIM1 (zinc finger SWIM-type containing 1)
- AZGP1 (alpha-2-glycoprotein 1, zinc-binding)
- ZNF783 (zinc finger protein 783)
- ZWILCH (zwilch kinetochore protein)
- APAF1 (apoptotic peptidase activating factor 1)
- MARS1 (methionyl-tRNA synthetase 1)
- ALPG (alkaline phosphatase, germ cell)
- ARID4B (AT-rich interaction domain 4B)
- ENPP1 (ectonucleotide pyrophosphatase/phosphodiesterase 1)
- AFF1 (ALF transcription elongation factor 1)
- ZSWIM8 (zinc finger SWIM-type containing 8)
- RMC1 (regulator of MON1-CCZ1)
- AOX1 (aldehyde oxidase 1)
- ZSCAN2 (zinc finger and SCAN domain containing 2)
- DDX27 (DEAD-box helicase 27)
- TGM2 (transglutaminase 2)
- ZSCAN5A (zinc finger and SCAN domain containing 5A)
- RAB3GAP1 (RAB3 GTPase activating protein catalytic subunit 1)
- IGF2R (insulin like growth factor 2 receptor)
- MTCL1 (microtubule crosslinking factor 1)
- CTRB2 (chymotrypsinogen B2)
- ACO2 (aconitase 2)
- ARHGAP22 (Rho GTPase activating protein 22)
- ATP2A3 (ATPase sarcoplasmic/endoplasmic reticulum Ca2+ transporting 3)
- ARHGAP19 (Rho GTPase activating protein 19)
- TFCP2 (transcription factor CP2)
- TMEM230 (transmembrane protein 230)
- ZNF468 (zinc finger protein 468)
- IL1R1 (interleukin 1 receptor type 1)
- CDKN2D (cyclin dependent kinase inhibitor 2D)
- ZNF148 (zinc finger protein 148)
- AKR1A1 (aldo-keto reductase family 1 member A1)
- CCDC15 (coiled-coil domain containing 15)
- TMEM62 (transmembrane protein 62)
- TBC1D1 (TBC1 domain family member 1)
- ZNHIT6 (zinc finger HIT-type containing 6)
- IGFALS (insulin like growth factor binding protein acid labile subunit)
- IL27RA (interleukin 27 receptor subunit alpha)
- CACNB2 (calcium voltage-gated channel auxiliary subunit beta 2)
- ZSCAN18 (zinc finger and SCAN domain containing 18)
- PPP2R5A (protein phosphatase 2 regulatory subunit B'alpha)
- IL1R2 (interleukin 1 receptor type 2)
- IL17RC (interleukin 17 receptor C)
- BAZ2A (bromodomain adjacent to zinc finger domain 2A)
- CLCNKB (chloride voltage-gated channel Kb)
- WWOX (WW domain containing oxidoreductase)
- ART3 (ADP-ribosyltransferase 3 (inactive))
- PLEKHA6 (pleckstrin homology domain containing A6)
- TADA3 (transcriptional adaptor 3)
- BRD3OS (BRD3 opposite strand)
- GNA15 (G protein subunit alpha 15)
- ZNF787 (zinc finger protein 787)
- ATF5 (activating transcription factor 5)
- DDIT4 (DNA damage inducible transcript 4)
- ZNHIT2 (zinc finger HIT-type containing 2)
- GABRP (gamma-aminobutyric acid type A receptor subunit pi)
- APMAP (adipocyte plasma membrane associated protein)
- HLA-DRA (major histocompatibility complex, class II, DR alpha)
- CEP135 (centrosomal protein 135)
- C5 (complement C5)
- CMAS (cytidine monophosphate N-acetylneuraminic acid synthetase)
- DKFZP434A062 (uncharacterized LOC26102)
- ALG12 (ALG12 alpha-1,6-mannosyltransferase)
- DPT (dermatopontin)
- LIMCH1 (LIM and calponin homology domains 1)
- AKIRIN2-AS1
- TAF4 (TATA-box binding protein associated factor 4)
- NAP1L1 (nucleosome assembly protein 1 like 1)
- ZNHIT3 (zinc finger HIT-type containing 3)
- BAIAP3 (BAI1 associated protein 3)
- AKT1 (AKT serine/threonine kinase 1)
- GAPDH (glyceraldehyde-3-phosphate dehydrogenase)
- ABCF2 (ATP binding cassette subfamily F member 2)
- BCKDHB (branched chain keto acid dehydrogenase E1 subunit beta)
- CDC14B (cell division cycle 14B)
- ASB4 (ankyrin repeat and SOCS box containing 4)
- TCF21 (transcription factor 21)
- PPP2R5D (protein phosphatase 2 regulatory subunit B'delta)
- TMPO (thymopoietin)

Down-regulated or lower (39):
GNAI3, INTS15, MBOAT7, CNTLN, CHRNA5, RFX5, RHOV, COPS8, ASGR1, CDK5R1, EED, HOXD10, EVA1B, CRISP3, CASP2, GFRA2, ARHGAP15, CHD7, STX1A, CDC27, KLHL21, SH3BP5, DAXX, SFN, FBXW7,
CREM, MTNAP1, RNH1, APC2, VPS28, FERMT1, CTSD, VCAN, CASP3, GTF2E2, HADHB, NPEPL1, CUL9, TMCO1

Gene list: CPC014 HEPG2 6H-s1122-10.0
